Gene set: SBK3
Species: Homo sapiens
Database: Harmonizome dataset LINCS L1000 CMAP CRISPR Knockout Consensus Signatures
Description: SH3 domain binding kinase family member 3 (NCBI Entrez Gene Database, 100130827)
Link: https://ncbi.nlm.nih.gov/gene/100130827
Set type: gene perturbation
Association: gene-gene associations by differential expression of gene A following perturbation of gene B
Measurement: gene expression by L1000 assay

Increased expression (249):
IFIT1, MX1, ISG15, HERC5, PUF60, CDC20, IFI44L, LTF, GLOD4, MYBPC1, HERC6, MAGEA3, DLK1, S100P, MX2, IFI44, MT1G, STAT1, IFIT3, MT1X, ANO10, MBD1, MT2A, IRF7, MT1H,
MYO1C, KLHL41, MME, HHEX, OAS1, TTN, GOLM1, BAG3, LGALS3BP, TNNC1, PDLIM5, TMX4, CKM, OAS3, SVIL, CXCL12, MT1F, ISG20, RRAGD, MYL2, MB, MT1HL1, DNMT3A, ACTA1, IFI6,
VCAN, LY75, BIN1, SFRP1, GYG1, MYL1, H1-0, ELANE, CSRP3, DDX60, SP110, GATM, EGR3, MARCKSL1, TNNI2, ACAA1, CRISP3, ANK2, ELF1, PPIF, SOAT1, WASHC4, COL9A3, AMDHD2, SCGB1D2,
H1-10, PHYH, SERPINA1, ANPEP, PARP12, SCUBE2, EEF1A2, STK10, PLEKHB1, XAF1, MYOT, IFIT2, OAS2, SYNE3, TRIM22, IFI27, KRT7, TNFRSF10B, SLC39A4, MAGED1, ENO3, DEPTOR, IFIH1, IFI35, MYH2,
SERPINH1, SULT1A1, TNNC2, MAMLD1, COBL, LRIG1, CRISPLD2, TPM3, UXS1, IL32, HSPH1, RELB, GREB1, CD200, DES, CAPN3, AFP, TSPYL5, USP18, GPD1L, TNIP1, ACTN1, CTSG, PLAGL1, LPIN1,
HSPA8, SMPX, MAGEA4, DMD, ATP2A2, SCPEP1, DHRS2, RIGI, OLFML3, PRKCA, IFIT5, MDK, PIK3CD, GULP1, SMCO4, SELL, LDB3, CCPG1, MAP1LC3B, JPT1, PRAME, SRPX, DENND5A, MYOZ2, ANXA6,
PFN2, APOBEC3B, GALNT3, VPREB1, PTBP2, SP100, ATP2A1, CYRIA, RALB, KCNJ16, OLFM4, PHF11, NCOA1, MAGEA12, ARMCX1, TSPYL4, CRYAB, ELAPOR1, PDZRN3, ACADVL, GRIA2, HTATIP2, TNNI1, ARPC1B, BST2,
RPS4Y1, ANKRD28, CCR7, CLEC11A, LYST, MSX1, OPTN, MYH7, HIP1R, PYGB, PRPF4, RSAD2, TAP1, SGCD, MUC5AC, HBD, FGB, ABAT, GCH1, ZNF107, PLSCR1, CALML5, IRS2, NHS, IL6ST,
TCN1, GAB2, FZD6, RCBTB1, COL14A1, MAD1L1, MPO, ZCCHC24, NINJ1, ARPP19, RRP12, COL15A1, MSRB2, OSR2, TYRP1, IRF9, COL16A1, SCRIB, IDI1, CCNO, PSIP1, MYBPC2, KLHL21, TPD52L1, MT1E,
SPR, EGF, PPM1H, MYL11, FGG, RIPK2, SIK3, CASQ1, PDIA6, UGT2B28, ADAMTS5, CASP7, EOGT, NUP85, UBA7, ADGRE5, GBP1, NBEAL2, FDXR, FLNA, TFF1, IFITM3, KAT2B, MAGEA1

Decreased expression (249):
GAPDH, BEX1, SLC39A8, S100A8, PRKAR2B, MAP7, NRN1, RNASE1, CARMIL1, DEGS1, GPNMB, AUTS2, ARHGDIB, CLEC2B, CD163, TM9SF3, NVL, VSIG4, MAOA, MMP1, ADIRF, TMEM176B, GPRC5A, TPSAB1, TYROBP,
ACOT13, BRD2, CXADR, ADM, USP7, RBM34, MMP10, CD14, ZBTB38, CDH3, SPINK2, ADGRF5, MET, MECOM, EMP1, CD9, SLC26A2, RGCC, SPRY1, EFNB2, SCD, HLA-DQA1, CADM1, PTK2, KIF5B,
CEBPA, TIMP3, TMEM14B, RBX1, CP, APOLD1, BCAT2, ADAM9, SLC1A3, ADORA2B, RGS5, LPXN, PCK1, PLA2G2A, ADH1B, RAPGEF5, GLUL, CASP2, FCGR2B, HOXC10, METTL5, MYO1B, LIMCH1, CAMK2N1, DSTN,
H1-2, SCD5, SMYD3, TMEM176A, MCOLN1, ENC1, KLRK1, NEDD9, NAA15, ARHGAP29, CNIH4, CLCN3, EHD2, CTSZ, EPAS1, C1QB, CERT1, POLG2, FBXO28, ALDH3A2, SMAD6, SOWAHC, CA12, ANGPT1, DHDDS,
NDNF, OLFM1, S100A2, ALOX5AP, C1QA, SDC2, S100A9, CYP2B6, NMU, UAP1, COX7A2, SFTPD, SLC6A3, VWF, COXFA4L2, GLO1, ST6GAL1, HTRA1, MBL2, PTGER4, GOLPH3L, NDUFB6, XIC, DHRS3, RBM3,
TOX3, CEACAM7, AREG, GSTO1, UPK1B, LMAN1, NFATC3, ERCC4, CACNA2D2, C3AR1, COXFA4, SHB, DMBT1, AKR7A2, EEF1E1, KLHDC10, LCP1, NOX1, RND3, SNRPG, TDP2, DAAM1, EPS8, ATP5ME, MFHAS1,
KRAS, CEACAM6, ST6GALNAC5, ZNF395, FTH1, GNG11, HILPDA, HDAC9, ELL2, MPC2, LYRM4, HIP1, GAL, GAP43, MUC4, IDO1, GTPBP3, TOR4A, RNF5, IPO13, FPR3, RNASE6, CCL4, FCN3, INSM1,
MAB21L1, SNAI2, TEX30, MRPS16, MEX3D, COX17, FOXF2, CYBB, GLTP, CLCA4, BMP6, C6orf62, C2, AP5M1, TOB1, EREG, DCAF10, MMP3, MEA1, FCER1G, AP1S2, CYP2A6, STT3A, CA9, BIK,
KCND3, ENO2, PDLIM1, SLC7A11, PSMF1, FMO3, SWAP70, FOXF1, TCTN2, RPL36AL, PTPRC, NUDT11, TAF9, GUSBP3, LGALS3, RIT1, TOX, ELOB, CAV1, MUC2, PMEPA1, ETS1, TFAM, COG5, LITAF,
FPR1, CASP10, GATAD2A, PIN1, SLC6A15, TFPI2, EPHX1, TSPAN13, VKORC1, EIF2S3, WDR26, AGAP1, APOC1, SLA, ATP6V1F, YIPF5, ABCC3, TSPAN12, WASL, SNX11, P2RX5, SEL1L3, CD1B, SEC62
